# Metallothionein Link Protection Stroke GSE95853 1

Organism: Mus musculus
Source: Enrichr library RNAseq Automatic GEO Signatures Mouse
Set type: genes differentially expressed between conditions of a GEO RNA-seq study

Up-regulated or higher (250):
1700010N08Rik, 2310022A10Rik, 3425401B19Rik, A330044P14RIK, Aadacl2fm1, Acad9, Actn4, Actr2, Adgra1, Ajm1, AK157302, Akap9, Alyref, Ankrd13b, Ap1ar, Ap3b2, Arpc4, Aup1, BC107364, Bptf, Brd10, Bysl, Camsap2, Card10, Casp8,
Catsperg1, Ccnd1, Cds1, Cenpb, Cfl2, Chi3l1, Clk4, Clu, Cmip, Cntn4, Cox7c, Cpa6, Cpz, Ctla2a, Cul4a, Cyb561, Cyb5r4, Cyp2c29, Cyp4x1, D2hgdh, Dennd4b, Disp1, Dmwd, Dnajc1, Dpp10,
Drc1, Drd4, Dtnb, Eif4g1, Ell, Ell2, Espnl, Esrp2, Esyt1, Exosc9, Fam163a, Fam20b, Fam222b, Fastk, Faxc, Fbf1, Fbxo11, Fbxo30, Fgd4, Fgf3, Fmr1, Gabarap, Gjc3, Gjd4, GM10025,
Gm10220, GM10715, GM10717, GM10718, GM10719, GM10720, GM10721, GM10722, GM10800, GM10801, GM11168, Gm13233, Gm13340, Gm13722, Gm14735, Gm17131, GM17555, Gm2026, Gm21698, GM21738, GM21750, GM21962, Gm28362, Gm37515, Gm37601,
Gm38356, Gm3883, Gm42785, Gm42857, Gm42927, Gm43498, Gm43540, Gm44715, Gm44845, Gm44984, Gm45038, Gm45105, Gm5464, Gm6480, Gm7293, Gpm6b, Gpsm1, H2-Q10, Hacd1, Hnrnpd, Hsd3b2, Hspa1b, Hspa5, Igsf8, Il1rapl2,
Il21, Ism2, Ivns1abp, Jph1, Kcnk2, Lemd1, Lig1, Lin54, Lrrc3, Ltbp1, Ltbp4, Maip1, Mcat, Mef2a, Mid1, Miox, Mpc2, Mpv17, Mrgprc2-ps, mt-Atp8, mt-Nd5, mt-Nd6, Mtmr12, Muc13, Mxd1,
Mxra8, Myd88, Ndufa1, Nemf, Nfatc1, Nktr, Nlgn2, Nopchap1, Nos3, Oas1d, Oas3, Obi1, Opcml, Ophn1, Or2d3b, Or51ab3, Or5p66, Patl2, Pcid2, Pde2a, Pex5, Pgap6, Pgm3, Phldb1, Pigx,
Pkp1, Plagl1, Ppp3r1, Prdm2, Prdx2, Prkcd, Prr12, Rasa3, Rasgef1c, Recql, Rint1, Rpl10, Rpl24, Rpl34, Rplp2, Rps10, Rps21, Rps26, Rrm1, Rrp1, Rrs1, Rusc1, Sec22b, Sema4b, Sez6l2,
Shc2, Skic8, Skint8, Slc35e1, Slc52a2, Slc6a16, Slc7a5, Smurf1, Speer4a1, Speer4a2, Srsf6, Ssbp2, Stat4, Stk32a, Stk38, Sulf2, Sytl4, Tapbpl, Tbc1d8, Tead1, Tfdp1, Ticrr, Timm50, Tma16, Tmem121b,
Tmem151a, Tnfrsf4, Tpbgl, Trim35, Trmt6, Tubb2a, Tubg1, Ubtf, Utrn, Vmn1r4, Vmn1r58, Vmn2r-ps104, Wdr38, Wdtc1, Ybx1, Zbtb7c, Zdhhc21, Zfand5, Zfp26, Zfp277, Zfp438, Zfp488, Zfp65, Zfp998, Zmiz2

Down-regulated or lower (250):
Cfap65, Cd109, Dcdc2c, Megf11, Xkrx, Slc30a9, Cenpc1, Fam227a, Kif6, L2hgdh, Thg1l, Ms4a6b, Shank1, Arsb, Hpcal1, Mblac2, Rbm45, Ppfia1, Dpm1, 4921536K21Rik, Itgb6, Pou6f2, Exoc5, Ints1, Myo1e,
Cirsr, Lrtm1, Irs2, Hltf, Gm19087, Pctp, Chrna6, Pbld2, Ifit1, Sfta2, Gm19194, Sema3c, GM9864, Ebf1, Khdc1b, D17H6S53E, Scn1a, Tbc1d30, Rabgap1, Dpf1, Amer1, Galntl6, Rmdn1, Csn3, Nav1,
Fchsd1, Erv3, Galnt17, Racgap1, Erlin1, Fan1, Zic1, Elp5, Cdh4, Dnm3, Atic, Ppm1g, Slc39a2, Rhox8, Acvr2a, Rilpl2, Dtx2, Uty, Samd13, Nlrp1a, Samtor, Tsn, Tceanc2, Sec61a1, Drc3,
Ceacam3, Plxna4, Cnga1, Pramel56, Ift22, Gm15515, Rngtt, Pax1, Pax8, Trim12c, Gm20736, Prmt9, Hcn3, Zbtb20, Katnip, Wdr37, Polr3b, Zbtb44, Hdc, Usp17la, Sf3a1, Tbc1d31, Ppp1r21, Mylk4, Alg11,
Mrpl27, Lrp4, Gm6754, Gm43384, Zfp260, Ide, Uba2, Fgf9, Msmo1, Hgd, Gm15807, Magi1, B4galt6, Rbm4b, Golga3, Tbck, Pan3, Tnxb, Fnbp4, Stx3, Cux2, Pak2, Plau, Epha6, 4930444P10Rik,
Gm15304, Gabra2, Macrod2, Trarg1, Vmn1r-ps97, Pnpla7, Gm7468, Acnat1, Ctla4, Gm28439, Dusp23, Exog, Tcf7l2, Invs, Gm6092, Nagk, Or52a24, Dido1, Wdr31, Ecm2, Phxr2, Mn1, Ncam2, Zranb1, Stil,
Pkhd1l1, B4galt3, Ddhd2, Cd209b, Crb1-ps, Ldah, Prr15, Mdga1, RP23-296K6.1, Gabrb1, Npffr1, Ndst4, Gfra1, Cacfd1, Abcc5, Prtg, Babam2, Vmn2r109, Pygo1, Pramel24, Kcnj2, Zfp827, Unc13b, Uggt2, Lrriq3,
BC048546, Alpk1, Gemin8, Zfp536, Pde6a, Terf2ip, 2510002D24Rik, Wapl, Phkg1, Dkk2, Gm11225, Zfp609, Fry, Atp2b4, Ovgp1, Gm4034, AW822252, Nlrp4f, Gatad2b, Nsmce2, GM10038, Plek, Myo7a, Ift20, Acer2,
Nptn, Gm9403, Gm3755, Klkb1, Prim2, Opa3, Bmal2, Gm12792, Klhl31, Unc45a, Cdca7, Iws1, Cd300lf, Cep68, Dlx6, AI593442, Eeig2, Nit1, Mrpl33, Dcaf12, Cd274, Slc8b1, Cdv3, Ergic2, Gan,
Gm14667, Nfia, Slx1b, Ppp1r7, Ferry3, Alg13, Igsf11, Pecam1, Fhod3, Evi5l, Sacs, Iqcb1, Snx29, Ndnf, Sass6, Gtf2a1, Brpf1, Gm13238, Pdgfc, Igf2bp2, Marf1, Srd5a3, Mc1r, Stxbp6, Cep95

Study: GSE95853
